Organism: Homo sapiens
Source: Enrichr library LINCS L1000 Chem Pert
Set type: genes differentially expressed after treatment with a drug or compound
Resource: https://clue.io/

Up-regulated or higher (104):
AASS, ABCA1, ADAMTS7, ADAR, ADD3, ADRB3, AGRN, AKAP8, AKR1C1, ALDOB, ALOX5AP, AMDHD2, AMZ2, ANKRD12, APBB2, APEH, APOOL, ARID1A, ATP6V0A1, ATP6V1C1, BCAT2, BICC1, BNC2, BTG3, BTN3A3,
BUB1, C6orf62, CANT1, CAPRIN1, CASKIN2, CCDC25, CCL5, CCR3, CCR9, CD33, CD81, CDC14B, CDHR1, CEP97, CETN1, CLN3, COMMD4, COQ8A, CRB1, CREB1, DENR, DKK3, DLC1, DTL, EDEM3,
EHMT1, EP300, EPS8, ERGIC3, ERLIN1, ESR1, FDFT1, FMO2, FOSL1, GAPDH, GATA3, GATA4, GOLGA2, H2AC11, HADHA, HEBP1, HEG1, HLF, HLTF, INTS3, ITGA4, ITGB3, KIF18B, LOXL1, LYRM1,
MBNL2, MISP, MPC2, NAV2, NOSIP, NPBWR2, NPHP4, NR2F6, PKP3, PMP22, PMPCA, PNLIPRP2, PROS1, PRR5, PTK2B, RAC2, RARB, REG1CP, RRP12, SLC35F6, SMC1A, SNHG20, SPACA9, ST3GAL6, SYNGR3,
TIMELESS, TMEM258, TSPAN3, VAV3

Down-regulated or lower (43):
- HUS1 (HUS1 checkpoint clamp component)
- DNAJB4 (DnaJ heat shock protein family (Hsp40) member B4)
- PTPN22 (protein tyrosine phosphatase non-receptor type 22)
- SEC23A (SEC23 homolog A, COPII component)
- ZNF132 (zinc finger protein 132)
- MTCL1 (microtubule crosslinking factor 1)
- BCL7A (BAF chromatin remodeling complex subunit BCL7A)
- FZR1 (fizzy and cell division cycle 20 related 1)
- TM4SF1 (transmembrane 4 L six family member 1)
- NASP (nuclear autoantigenic sperm protein)
- HNRNPA3 (heterogeneous nuclear ribonucleoprotein A3)
- ITGA2B (integrin subunit alpha 2b)
- LMX1B (LIM homeobox transcription factor 1 beta)
- B4GALT7 (beta-1,4-galactosyltransferase 7)
- IFNGR1 (interferon gamma receptor 1)
- NRP1 (neuropilin 1)
- BATF (basic leucine zipper ATF-like transcription factor)
- BZW1 (basic leucine zipper and W2 domains 1)
- ZNF821 (zinc finger protein 821)
- BCL2A1 (BCL2 related protein A1)
- CTBP2 (C-terminal binding protein 2)
- TM6SF1 (transmembrane 6 superfamily member 1)
- CST6 (cystatin E/M)
- HAVCR1 (hepatitis A virus cellular receptor 1)
- DUSP6 (dual specificity phosphatase 6)
- KEAP1 (kelch like ECH associated protein 1)
- PPFIBP2 (PPFIB scaffold protein 2)
- EIF5A (eukaryotic translation initiation factor 5A)
- PLPP1 (phospholipid phosphatase 1)
- SLC27A3 (solute carrier family 27 member 3)
- PPIA (peptidylprolyl isomerase A)
- ZNF512B (zinc finger protein 512B)
- SCRN1 (secernin 1)
- BPESC1 (blepharophimosis, epicanthus inversus and ptosis candidate 1)
- CSTA (cystatin A)
- DTNA (dystrobrevin alpha)
- HBB (hemoglobin subunit beta)
- ITGA7 (integrin subunit alpha 7)
- PSG1 (pregnancy specific beta-1-glycoprotein 1)
- TGFB2 (transforming growth factor beta 2)
- LHFPL6 (LHFPL tetraspan subfamily member 6)
- JUN (Jun proto-oncogene, AP-1 transcription factor subunit)
- ANGPT2 (angiopoietin 2)

Gene set: CPC006 CL34 6H-BRD-K68548958-20.0
